Organism: Homo sapiens
Source: Enrichr library LINCS L1000 Chem Pert
Set type: genes differentially expressed after treatment with a drug or compound
Resource: https://clue.io/

Up-regulated or higher (22):
- ARL2BP (ARF like GTPase 2 binding protein)
- NSUN6 (NOP2/Sun RNA methyltransferase 6)
- APOA1 (apolipoprotein A1)
- HTRA1 (HtrA serine peptidase 1)
- CHM (CHM Rab escort protein)
- GGCX (gamma-glutamyl carboxylase)
- CARTPT (CART prepropeptide)
- NR3C1 (nuclear receptor subfamily 3 group C member 1)
- GMFB (glia maturation factor beta)
- HMOX1 (heme oxygenase 1)
- PRAMEF11 (PRAME family member 11)
- KIF5C (kinesin family member 5C)
- ATXN1 (ataxin 1)
- HEG1 (heart development protein with EGF like domains 1)
- CMAS (cytidine monophosphate N-acetylneuraminic acid synthetase)
- ALDH18A1 (aldehyde dehydrogenase 18 family member A1)
- CTNNA1 (catenin alpha 1)
- SLC29A1 (solute carrier family 29 member 1 (Augustine blood group))
- GTF3C5 (general transcription factor IIIC subunit 5)
- CAMK2B (calcium/calmodulin dependent protein kinase II beta)
- AFF1 (ALF transcription elongation factor 1)
- CIB2 (calcium and integrin binding family member 2)

Down-regulated or lower (31):
COL11A2, TIMELESS, LMF2, EPHA3, RNH1, CLCN7, ATXN7L1, CA12, MEF2C, TM9SF3, EXOC2, COPS8, CREM, ITGB4, TNFRSF21, CYLD, BZW1, DGCR8, EHD3, ARHGAP28, DSN1, ALDOB, IKBKB, ERAL1, CCND3,
AP3S2, BBS4, TMEM74B, ETS2, POLR2K, CASK

Gene set: CPC007 PC3 6H-jas07 003-10.0
